PPP1R18
Homo sapiens, CM4AI KOLF21J CRISPRi Gene Perturbation Atlas, Harmonizome

Up-regulated genes (307):
CEBPA, LRRC74B, GAS2L2, GAD2, CRH, NBPF10, ARL11, NYX, GPR21, IQCF1, EPOP, CD48, TMEM119, HTD2, OTUD1, LRRIQ4, TOM1L2, SPATA46, KCND3, OVOL3, PCDHA3, GNRH1, LRRC8B, TNFRSF6B, APOBEC3G,
HLA-G, SAP30L, NPIPA2, MYOZ2, SMIM45, ATG4A, RPL26L1, CDH15, NDNF, SBDS, GCOM1, REEP6, PGA5, RASGRF1, CASQ1, INCA1, C13orf46, PRKCD, TRIM15, EBF3, FNDC7, RAD21L1, COMMD6, RSAD2, MPV17L,
CCER2, FBXL15, TRIM55, TRPV6, GDA, SPAG4, B3GNT6, SLC45A2, ASPG, EDN2, CALHM2, C12orf57, OPRK1, CLIP4, SPMAP2L, KLF9, CPO, GPR146, MAMDC4, ANXA1, EFCAB3, C1QL2, NHLH1, PLEKHN1, PIGM,
NICN1, SLC35D3, SYT15B, ZCCHC12, TBPL2, DYDC1, MSX1, NFAM1, PDE7B, TNFRSF19, CAP1, ZNF831, LRRC66, LSMEM1, GDNF, P2RX3, LRRC39, PLK5, SUSD2, GZMM, KHSRP, DAND5, SLC49A3, LCK, SERPINB3,
NGEF, NBPF8, PCBP4, TSSK2, CER1, CFHR5, RSPH4A, FRG1, ERVFRD-1, TULP2, PFN1, S100A6, MRE11, CLRN1, HYAL3, MEP1A, NOL9, RGCC, BHMT2, DEFB134, OPRM1, EGFL6, IL12A, IL1R1, GRP,
AGT, ITGB1BP1, CBLC, PLCZ1, ERLN, CD80, CAGE1, RC3H2, ADH1C, TAF9B, S100A11, LEP, IKZF3, AZIN2, MFNG, TMEM275, RFX8, ZEB2, DCST1, BRINP3, FGF23, RXYLT1, UGT1A8, IFI16, MEIKIN,
C17orf114, KCNJ8, ACTG2, SLC23A3, TBX3, FAM153A, CHRNA6, SLC5A8, CFB, ATRN, PCDHB4, FAM110D, TMEM86A, DEFB107B, ATP5MGL, CTDSP1, CAMK1G, PLEK2, TRIP12, DUSP15, LGALSL, CNTNAP2, VN1R1, NPHP3, MYH3,
SPINT3, GYS1, CNDP1, FMOD, GBA3, TECRL, DRD5, ZNF365, B3GLCT, CITED1, SBSN, EIF2S1, NKX3-1, IL4I1, CX3CL1, SLIT1, TTC36, GTPBP8, LMX1B, EPAS1, RPA3, HOGA1, AZI2, C11orf16, TMEFF2,
HNRNPH1, NAE1, GOLGA6C, GPR26, RPS7, TENT5D, ARMC12, PLIN2, UBALD2, MAP3K7CL, MTX3, FBXO33, GPNMB, DNAJB13, NPIPB8, LGALS3, TMC2, FAM222A, CXCL12, CELA3A, LBP, NXPH3, DLX4, SPDYE4, SLC38A3,
ZNF843, FAT4, CCL25, MBOAT1, S100P, AARD, SHISA8, ZNF804A, ZNF99, SPMIP10, CFAP54, SQOR, KLHL34, RAE1, NT5M, DGCR6, CRYGS, SSPN, LOXL4, BTK, BCL2L10, RASGRP4, C7orf33, FAM90A26, TNS2,
SHBG, LYG1, GLB1L, KCNA7, ABCA9, CSRP3, HSD3B2, GRB14, NLRC3, PNMA8B, USH1G, PTX3, SLC5A11, PHGR1, TAS2R50, DRD4, ANKRD2, VCX3B, CCDC70, PRKCE, KLHL28, SACM1L, TMEM38B, MYL10, C7orf57,
DNAAF3, ENDOU, HMGB3, CDC37L1, MEOX2, SULT1A3, FUT4, H1-1, CD84, PCDHGB6, CXCR4, TPH1, CAMK2B, DNAJC18, PKP1, GNG8, ZDHHC5, C17orf113, KCNE4, C7, TAMALIN, C2orf81, TMEM88, SSTR1, LCN15,
KCNK9, ACOT7, ZC3H11A, MUC1, SLC5A1, VWA3B, SBK2
